# CPC006 THP1 6H-cyclosporine-10.0

Organism: Homo sapiens
Source: Enrichr library LINCS L1000 Chem Pert
Set type: genes differentially expressed after treatment with a drug or compound
Resource: https://clue.io/

Up-regulated or higher (102):
- IDH2 (isocitrate dehydrogenase (NADP(+)) 2)
- CPNE3 (copine 3)
- STX1A (syntaxin 1A)
- EPS8 (EGFR pathway substrate 8, signaling adaptor)
- IL17RC (interleukin 17 receptor C)
- KAT7 (lysine acetyltransferase 7)
- ATP13A1 (ATPase 13A1)
- IDH3A (isocitrate dehydrogenase (NAD(+)) 3 catalytic subunit alpha)
- NR2F6 (nuclear receptor subfamily 2 group F member 6)
- PTPN12 (protein tyrosine phosphatase non-receptor type 12)
- PRKCI (protein kinase C iota)
- AAK1 (AP2 associated kinase 1)
- CRIPT (CXXC repeat containing interactor of PDZ3 domain)
- CEP76 (centrosomal protein 76)
- CACNB1 (calcium voltage-gated channel auxiliary subunit beta 1)
- DNMT1 (DNA methyltransferase 1)
- C2CD5 (C2 calcium dependent domain containing 5)
- ITGB3 (integrin subunit beta 3)
- KCTD7 (potassium channel tetramerization domain containing 7)
- ARFGAP1 (ARF GTPase activating protein 1)
- DNTTIP2 (deoxynucleotidyltransferase terminal interacting protein 2)
- IGF1R (insulin like growth factor 1 receptor)
- PGAM1 (phosphoglycerate mutase 1)
- CCL25 (C-C motif chemokine ligand 25)
- PMPCA (peptidase, mitochondrial processing subunit alpha)
- DCAF10 (DDB1 and CUL4 associated factor 10)
- P2RY14 (purinergic receptor P2Y14)
- DTX2 (deltex E3 ubiquitin ligase 2)
- CAPRIN1 (cell cycle associated protein 1)
- ITGA4 (integrin subunit alpha 4)
- CDHR1 (cadherin related family member 1)
- CFHR4 (complement factor H related 4)
- CTSL (cathepsin L)
- ALDH7A1 (aldehyde dehydrogenase 7 family member A1)
- ADGRE5 (adhesion G protein-coupled receptor E5)
- HNRNPH2 (heterogeneous nuclear ribonucleoprotein H2)
- HUNK (hormonally up-regulated Neu-associated kinase)
- MAU2 (MAU2 sister chromatid cohesion factor)
- COPS7B (COP9 signalosome subunit 7B)
- NPBWR2 (neuropeptides B and W receptor 2)
- ANXA11 (annexin A11)
- SLC27A3 (solute carrier family 27 member 3)
- AKR1C2 (aldo-keto reductase family 1 member C2)
- ERLIN1 (ER lipid raft associated 1)
- PRPF40A (pre-mRNA processing factor 40A)
- RPA2 (replication protein A2)
- SOX4 (SRY-box transcription factor 4)
- NOSIP (nitric oxide synthase interacting protein)
- PMP22 (peripheral myelin protein 22)
- ITSN2 (intersectin 2)
- KIR3DL1 (killer cell immunoglobulin like receptor, three Ig domains and long cytoplasmic tail 1)
- DNMT3L (DNA methyltransferase 3 like)
- ATN1 (atrophin 1)
- CDC14A (cell division cycle 14A)
- ST3GAL6 (ST3 beta-galactoside alpha-2,3-sialyltransferase 6)
- LAMP2 (lysosome associated membrane protein 2)
- LOX (lysyl oxidase)
- NAXD (NAD(P)HX dehydratase)
- TRIM13 (tripartite motif containing 13)
- EAF2 (ELL associated factor 2)
- FRS3 (fibroblast growth factor receptor substrate 3)
- CRTAP (cartilage associated protein)
- C5 (complement C5)
- CAV2 (caveolin 2)
- ATP11B (ATPase phospholipid transporting 11B (putative))
- ZNF407 (zinc finger protein 407)
- DTL (denticleless E3 ubiquitin protein ligase adapter)
- NR0B2 (nuclear receptor subfamily 0 group B member 2)
- ARID4B (AT-rich interaction domain 4B)
- CNTN1 (contactin 1)
- FBXO9 (F-box protein 9)
- PRAMEF11 (PRAME family member 11)
- ADH5 (alcohol dehydrogenase 5 (class III), chi polypeptide)
- SLC25A13 (solute carrier family 25 member 13)
- CDC40 (cell division cycle 40)
- HACL2 (2-hydroxyacyl-CoA lyase 2)
- HMGA2 (high mobility group AT-hook 2)
- NR0B1 (nuclear receptor subfamily 0 group B member 1)
- CDH3 (cadherin 3)
- FAH (fumarylacetoacetate hydrolase)
- KLHL26 (kelch like family member 26)
- CZIB (CXXC motif containing zinc binding protein)
- RBCK1 (RANBP2-type and C3HC4-type zinc finger containing 1)
- GMDS (GDP-mannose 4,6-dehydratase)
- KAT8 (lysine acetyltransferase 8)
- P2RY2 (purinergic receptor P2Y2)
- KHDRBS3 (KH RNA binding domain containing, signal transduction associated 3)
- MYC (MYC proto-oncogene, bHLH transcription factor)
- ALOX5AP (arachidonate 5-lipoxygenase activating protein)
- MYCBP2 (MYC binding protein 2)
- ASRGL1 (asparaginase and isoaspartyl peptidase 1)
- XYLB (xylulokinase)
- MAP7D1 (MAP7 domain containing 1)
- RELB (RELB proto-oncogene, NF-kB subunit)
- CTNNAL1 (catenin alpha like 1)
- CMPK1 (cytidine/uridine monophosphate kinase 1)
- H2BC8 (H2B clustered histone 8)
- EIF4B (eukaryotic translation initiation factor 4B)
- AGPAT5 (1-acylglycerol-3-phosphate O-acyltransferase 5)
- CTSB (cathepsin B)
- DDB1 (damage specific DNA binding protein 1)
- CBLL1 (Cbl proto-oncogene like 1)

Down-regulated or lower (48):
ABCF3 RNMT CHGA FPGS GUCY1A2 ACO2 PTK2 CD6 CLTB ACTG1 TJP1 BLZF1 CD27 BBS4 GRIA3 CLIC4 DICER1 ACTC1 FGFR3 C19orf53 CEP85 DFFB ADH7 COBLL1 EIF4EBP1
FASTKD1 LPGAT1 ATRX CEP135 ZNF451 CDC14A CDC45 EPS15 GPX7 NIPSNAP2 CNTNAP1 IDH2 EFCAB14 CACFD1 CPNE6 ATG3 TLR4 CIAO3 ZMYM2 CDH19 CCNF NCK2 APRT
